# CCDC96

Organism: Homo sapiens
Source: Harmonizome dataset CM4AI KOLF21J CRISPRi Gene Perturbation Atlas
Set type: gene perturbation
Association: gene-gene perturbation associations by differential expression of gene A following perturbation of gene B
Measurement: gene expression by RNA-seq

coiled-coil domain containing 96.  (NCBI Entrez Gene Database, 257236)

Increased expression (246):
WDR87, OSR2, GJB3, PDE7B, SULT1A4, MSC, ADH1A, OPRL1, PECAM1, RFPL2, UBE2U, DRICH1, AZGP1, PKD1L1, MS4A4A, TRH, XAF1, BSND, GLUD2, GFRA3, OR1A1, PCDHB1, MILR1, GPR151, AVPR2,
TRPV5, CPLX3, CSNK2A3, CHRNB3, DDX53, HRG, FXYD2, TMEM52B, SPINT4, DEFB123, LPA, CPLX4, GALR3, SLC39A12, CYP4F12, CACNG1, OR1L8, OXCT2, PHYHIPL, LGI1, SPINK13, OXT, SPMIP9, ADH7, TMEM88,
WASL-DT, ALX1, SPI1, TCERG1L, ELOVL3, IFIT1B, PAPOLB, PROC, ABCA9, MROH5, HNF1A, AANAT, SAPCD1, OTOF, DEFB109B, NPIPA6, SMIM45, GNG5B, MEIOSIN, GARIN4, GSTT4, LORICRIN, CCN3, H1-6, NPFF,
KCNT1, GGT5, COX7A1, RLBP1, ELAVL4, SLC22A11, NDRG1, HLX, PLEKHG7, TIFAB, EQTN, WDR38, CCDC13, EDAR, FAP, PRRT4, TBX5, PGC, TFEC, TLR7, GGACT, AMHR2, CBLN3, GOLGA6L4, SLC5A1,
SLX1A, ZNF703, SERPINA6, CLEC18C, MS4A1, P2RX2, KLK2, SPATA9, KCNV1, MESP1, APBB1IP, ENTPD3, GABRB1, CERS3, ZNF541, S100Z, NOX1, CDHR4, TAF7L, POU2AF1, ITGB7, ARL13A, CRYBA1, PCDHAC2, IL27,
CASQ1, MGP, TM4SF19, CCNA1, MEPE, C1orf185, ERVV-1, MYADML2, SCNN1B, B4GALNT1, LY9, TMEM31, CTSS, ATP10B, DCD, CSF1R, PDK4, PHLDA2, CNTF, KRT3, MT1A, MAEL, ACKR1, GNG8, WDFY4,
TRIM29, ACSM4, SPRN, AGR3, AGR2, PDCL2, DMTN, CH25H, KCNJ15, LRRC43, LAMP3, OR10A2, MSLN, TEX38, FNDC1, LCP1, SCN1B, CFAP65, MAGEE1, SBF1, MATR3, FAM53A, PANO1, HIPK4, SOX30,
NME8, CLC, PKHD1L1, TNFRSF11B, CCDC60, PEBP4, WNT3, ELP6, LSR, CNBP, DMKN, ZNF572, BMI1, ZNF548, CHST13, WBP2, RHOT2, ACSL5, NTN5, OR4D1, CYRIA, PARP2, PSMD4, UPRT, DHRS4,
QSER1, NRG3, CDC23, SH2D4B, BBIP1, RUVBL2, CCDC43, NSMAF, CRELD2, ZBTB25, RBM25, TMTC2, STK25, CILK1, NASP, C6orf58, ZNF835, PAPOLG, KCTD10, IPO11, MISP3, CD53, DYDC2, ETFB, LDLRAD4,
KEAP1, ARHGEF39, MIEF1, LCORL, NIT2, SMG6, HSDL1, GTPBP8, AGO3, MRPL11, TIMM29, TAF5, ZMAT5, RCC1L, RASA2, MTMR14, TMC7, CCNDBP1, CNP, GPM6A, RILPL1

Decreased expression (98):
- MCF2 (MCF.2 cell line derived transforming sequence)
- NPR2 (natriuretic peptide receptor 2)
- ZNF784 (zinc finger protein 784)
- P2RY11 (purinergic receptor P2Y11)
- AP5S1 (adaptor related protein complex 5 subunit sigma 1)
- TAS2R30 (taste 2 receptor member 30)
- NR1D1 (nuclear receptor subfamily 1 group D member 1)
- PSPN (persephin)
- AVP (arginine vasopressin)
- CTXND1 (cortexin domain containing 1)
- SLC10A4 (solute carrier family 10 member 4)
- SPATA31G1 (SPATA31 subfamily G member 1)
- TTLL9 (tubulin tyrosine ligase like 9)
- LYNX1 (Ly6/neurotoxin 1)
- KCNJ8 (potassium inwardly rectifying channel subfamily J member 8)
- MRPL53 (mitochondrial ribosomal protein L53)
- SMIM43 (small integral membrane protein 43)
- NXPH4 (neurexophilin 4)
- FLACC1 (flagellum associated containing coiled-coil domains 1)
- CPHXL2 (cytoplasmic polyadenylated homeobox like 2)
- TMEM229B (transmembrane protein 229B)
- GDA (guanine deaminase)
- LCAT (lecithin-cholesterol acyltransferase)
- RSPH4A (radial spoke head component 4A)
- PRRT1B (proline rich transmembrane protein 1B)
- TTLL10 (tubulin tyrosine ligase like 10)
- SERPINA5 (serpin family A member 5)
- SLC31A2 (solute carrier family 31 member 2)
- FAM209B (family with sequence similarity 209 member B)
- NIPAL4 (NIPA like domain containing 4)
- KLK4 (kallikrein related peptidase 4)
- SFTA2 (surfactant associated 2)
- INSL3 (insulin like 3)
- RSPH10B2 (radial spoke head 10 homolog B2)
- CLRN1 (clarin 1)
- NYX (nyctalopin)
- KCNH8 (potassium voltage-gated channel subfamily H member 8)
- ENKUR (enkurin, TRPC channel interacting protein)
- SCX (scleraxis bHLH transcription factor)
- WDR72 (WD repeat domain 72)
- EVC (EvC ciliary complex subunit 1)
- ZC3H11A (zinc finger CCCH-type containing 11A)
- CHRNB1 (cholinergic receptor nicotinic beta 1 subunit)
- GHRL (ghrelin and obestatin prepropeptide)
- BCO2 (beta-carotene oxygenase 2)
- CELF2 (CUGBP Elav-like family member 2)
- NCOA1 (nuclear receptor coactivator 1)
- COCH (cochlin)
- ZC3H18 (zinc finger CCCH-type containing 18)
- GPR82 (G protein-coupled receptor 82)
- BUB1 (BUB1 mitotic checkpoint serine/threonine kinase)
- C3orf18 (chromosome 3 open reading frame 18)
- VEZF1 (vascular endothelial zinc finger 1)
- TRIM3 (tripartite motif containing 3)
- PM20D1 (peptidase M20 domain containing 1)
- KLRD1 (killer cell lectin like receptor D1)
- LRRC8E (leucine rich repeat containing 8 VRAC subunit E)
- ITGA4 (integrin subunit alpha 4)
- AFTPH (aftiphilin)
- H4C8 (H4 clustered histone 8)
- SHMT1 (serine hydroxymethyltransferase 1)
- PABIR3 (PABIR family member 3)
- SPP1 (secreted phosphoprotein 1)
- MCTP2 (multiple C2 and transmembrane domain containing 2)
- TCHP (trichoplein keratin filament binding)
- TMEFF1 (transmembrane protein with EGF like and two follistatin like domains 1)
- ARPC4 (actin related protein 2/3 complex subunit 4)
- CHRDL1 (chordin like 1)
- TMEM144 (transmembrane protein 144)
- PORCN (porcupine O-acyltransferase)
- RAB11FIP2 (RAB11 family interacting protein 2)
- CDC45 (cell division cycle 45)
- AOC2 (amine oxidase copper containing 2)
- FNDC5 (fibronectin type III domain containing 5)
- DHCR7 (7-dehydrocholesterol reductase)
- RBX1 (ring-box 1)
- TRPC6 (transient receptor potential cation channel subfamily C member 6)
- FAS (Fas cell surface death receptor)
- PGAM2 (phosphoglycerate mutase 2)
- DXO (decapping exoribonuclease)
- TGFBRAP1 (transforming growth factor beta receptor associated protein 1)
- RBPJL (recombination signal binding protein for immunoglobulin kappa J region like)
- MOG (myelin oligodendrocyte glycoprotein)
- IFT70B (intraflagellar transport 70B)
- NBEA (neurobeachin)
- CDKL4 (cyclin dependent kinase like 4)
- ASB8 (ankyrin repeat and SOCS box containing 8)
- ZNF707 (zinc finger protein 707)
- BRD10 (bromodomain containing 10)
- NCAN (neurocan)
- CUL2 (cullin 2)
- NEK5 (NIMA related kinase 5)
- ZC3HAV1L (ZC3HAV1 like)
- SART3 (spliceosome associated factor 3, U4/U6 recycling protein)
- UBAC2 (UBA domain containing 2)
- ABCD3 (ATP binding cassette subfamily D member 3)
- GNB4 (G protein subunit beta 4)
- PM20D2 (peptidase M20 domain containing 2)
